HLX
Homo sapiens, Harmonizome dataset LINCS L1000 CMAP CRISPR Knockout Consensus Signatures

H2.0-like homeobox.  (NCBI Entrez Gene Database, 3142)

Link: https://ncbi.nlm.nih.gov/gene/3142
Set type: gene perturbation
Association: gene-gene associations by differential expression of gene A following perturbation of gene B
Measurement: gene expression by L1000 assay

Increased expression (248):
SIRT3, DKK1, CADM1, SPRED2, RBM34, RALB, ATP6V1D, HSPB1, ADM, GNAS, SERPINB2, KYNU, CLDN10, AKAP12, TNFSF10, COG7, TARBP1, NUDT9, BBOX1, GSTA1, PPP1R15A, ASS1, SLC16A1, MAL, AP1S2,
FABP7, MUC5AC, RGS4, ERAP2, PKD1P1, CNOT4, OXTR, SEC14L1, RELB, AK4, CX3CL1, IFITM3, KLF6, SLC47A1, BEX1, ASXL2, IGFBP5, TPP1, KRT17, ANXA5, PRKCA, TIMM22, RRAS2, GREB1, GABRP,
TRIB2, MPPED2, KRT6A, ALDH8A1, MT1E, NPIPA1, GSTT1, POLR2D, WARS1, MAGEA3, MT2A, SFTPA2, HLA-A, SERPINA1, FGG, DNAJB2, FOLR1, TAOK3, CTSB, H2AC6, MT1HL1, HSPA8, CDH2, ALB, MT1H,
ZMAT3, KRT5, DDIT3, DEFB1, RFC5, NPM1, DMD, MYBPC1, HSPH1, ALDH1A1, EIF5B, HLA-B, CCK, FHL1, HSP90AA1, MT1G, SLC6A14, BMERB1, RCBTB2, POSTN, SOBP, PPARGC1A, TRIP6, HPD, HAL,
EIF2S2, PIEZO2, RAB3B, CTSE, PRAME, ADGRE5, FXYD2, DCBLD2, F3, CREB3L1, MAOB, IPO7, HOXC10, HS2ST1, EIF4B, EMX2, ASAP1, SMC6, IL1RN, KCNJ16, HACD1, ABAT, SLC1A4, S100A10, B4GALT5,
NAGPA, SPATS2L, CFDP1, GADD45B, GPRC5B, DONSON, HSP90AB1, LYN, DPYS, ST3GAL6, FMO2, GLYAT, EIF2S3, CPD, CCL4, IFITM2, GDI2, COL5A2, COPS7A, MSX1, CFI, LZTS3, ATP2B4, CAMK2N1, SNX10,
BHMT, NPIPB3, WSB2, CORO1C, PHLDA1, CAPN3, SULT1C2, CITED2, SALL1, SERPINB8, SPRR3, PIGP, GABARAPL1, DHTKD1, ABHD4, ABCC6, PARN, CYP1A1, GATD3, MRPL40, ATF4, TNFAIP2, GALNT12, RAB11FIP1, RSRC2,
TUBB2A, MTIF2, JPT2, ATP5PD, ABCG2, SET, SMAD3, TM4SF1, RSL1D1, OGDHL, EIF3H, PFKP, IFIT3, FSTL3, PEBP1, KRT18, SMARCA1, TREM1, MTARC2, LRP4, FOXG1, YIPF5, SLC16A2, GPI, ENO2,
TOMM20, HSPA12A, SLC17A3, ME2, ASCC1, DENND5A, SAT1, CLIP1, NCOA4, STK24, SMCO4, SERPINH1, HOMER2, TLR4, SLC12A8, TSG101, OPTN, ATP6V1C1, EDNRB, PSAT1, CNN3, IRS2, ZNF281, STX11, SFTPD,
CD59, LDB2, MXRA7, PHC1, DNAJC22, AHCYL1, ORM1, HSPA6, APOA1, FOSL1, PPIG, PDZK1IP1, UCKL1, CEACAM1, APOBEC3B, TNFRSF12A, KRT14, DIO2, VNN1, RBKS, GUCY2C, LETMD1, NFIL3

Decreased expression (249):
MAP7, SSBP2, S100A8, STXBP2, FCGBP, TOX3, CCL19, PLA2G2A, TXLNA, COL4A5, HOPX, DACH1, FIS1, PDGFRA, CD320, GREM1, OLFM4, RNASE1, JCHAIN, SLC38A1, EHF, ADO, LCN2, KRT20, TFF3,
EPB41L4B, FRZB, GAS1, CPA3, SPINK1, PPA2, CTSK, COL14A1, S100A9, ADIRF, MYO1D, TRAF5, SDC1, CXCL14, CFH, TOB1, PRKACB, CDCP1, SELENBP1, ST18, UGT2B17, PTP4A2, TSPAN13, SCUBE2, MCUB,
SRGN, SLC30A1, LPAR1, FST, HBB, F2RL1, CLC, MMP3, TBC1D9, PDGFRL, MAD2L1, TPSAB1, INSM1, DPM3, ATP5ME, MYH11, GPX2, AKR1C3, RTN1, AEBP1, KLHL23, MANSC1, PBK, PDLIM3, NPY1R,
CD52, CLCA1, CEBPA, RAPSN, CDC20, NINJ2, ACKR3, HHEX, RPS6KA5, FASN, TMSB15A, DDX39A, AHR, GPSM2, PROCR, NELL2, CKS2, ATP2A3, EFEMP1, MAOA, HEPH, DCN, HPGD, CYFIP2, CEACAM6,
PRDX2, MBL2, S100A4, AP5M1, ADAMDEC1, GPA33, PERP, SCGB1D2, SLC26A3, ANGPTL2, PTPN13, DEGS1, LY75, SCGB2A2, RAB33A, VAMP8, POU2AF1, PLAT, SPON2, PLK1, PTK2, ECT2, RIN2, MFHAS1, OSR2,
NNMT, SAMSN1, HOXD1, FAR2, SPINK4, ITGA4, CPB1, BTG2, WLS, UBE2S, MFAP4, DNAJC12, TSPYL5, NPM3, WDTC1, ADGRF5, CD99, CCL21, TRAPPC3, MORC4, DPYSL3, MUC2, PRG2, CXCL1, ENPP4,
LTBP2, SCAND1, TPPP3, KIAA0930, DCLK1, HPGDS, ZNF423, RSBN1, PKP2, PROM1, REG1B, SORL1, CHI3L1, ADRA2A, ZNF217, AMIGO2, S100P, THBS1, ALOX5, TPM4, MMP9, TBC1D31, STK26, CD302, CYBA,
CAMP, BEX4, MARCHF1, MS4A6A, FBLN2, RCAN2, BASP1, TACC3, SRPX, HMGB3, MZB1, PLXNC1, MYB, DCTN3, PTGDS, PFDN4, AZF1, SLC20A1, CCR2, CLGN, SLC12A2, SF3B5, TCIM, TMEM165, SLC24A3,
SPINT2, SHB, GCHFR, STOML2, UGT2B15, ETS2, HMGN4, ME1, TYROBP, PDZRN3, UGDH, AREG, RBM3, GNG11, NLGN4X, MBOAT7, RAPGEF5, SNRNP40, COL4A6, MLLT3, BAD, COXFA4, CDH17, ICAM2, SERINC5,
LYPLA1, RBL2, TBC1D12, CCNB2, FBXO5, MACROH2A1, JUP, SH3BGRL, APLNR, IRS1, NDUFB7, TMEM70, VPS28, HSPA2, CLU, RTN2, WASL, TSPAN12, NID2, APOD, ZNF544, SNX7, CLEC3B, HAUS3
